Gene list: LJP006 MDAMB231 3H-PD-0325901-10
Species: Homo sapiens
Database: Enrichr library LINCS L1000 Chem Pert
Set type: genes differentially expressed after treatment with a drug or compound
Resource: https://clue.io/

Up-regulated or higher (40):
ACP3 ALDH1A1 ASS1 BAMBI C1R CELF2 CSRP2 DES FGG FZD7 GNPTAB GPER1 HCAR3 HLA-DPB1 HLA-DQA1 HLA-DQB1 IGFBP3 LCN2 LTBP3 MAN1C1 MX1 NCAM1 NEFL NFKBIA NRCAM
NUPR1 PBX3 PBXIP1 PIK3C2B PPP1R3C REEP1 RFX5 RGS2 ROBO1 RRAGD SLC11A2 STOM TGM2 TLE4 ZIC1

Down-regulated or lower (70):
- IER3 (immediate early response 3)
- PDGFA (platelet derived growth factor subunit A)
- KRT14 (keratin 14)
- KRT81 (keratin 81)
- EZR (ezrin)
- MAFF (MAF bZIP transcription factor F)
- EREG (epiregulin)
- PMAIP1 (phorbol-12-myristate-13-acetate-induced protein 1)
- SCGB1D2 (secretoglobin family 1D member 2)
- SPRY4 (sprouty RTK signaling antagonist 4)
- FABP4 (fatty acid binding protein 4)
- SRSF6 (serine and arginine rich splicing factor 6)
- ANO1 (anoctamin 1)
- EGR3 (early growth response 3)
- TM4SF1 (transmembrane 4 L six family member 1)
- MARCKS (myristoylated alanine rich protein kinase C substrate)
- MT1HL1 (metallothionein 1H like 1)
- PTPN12 (protein tyrosine phosphatase non-receptor type 12)
- SPRY2 (sprouty RTK signaling antagonist 2)
- FOSL1 (FOS like 1, AP-1 transcription factor subunit)
- STX1A (syntaxin 1A)
- TUBB2A (tubulin beta 2A class IIa)
- HBEGF (heparin binding EGF like growth factor)
- ITGA6 (integrin subunit alpha 6)
- MT1X (metallothionein 1X)
- SCGB2A2 (secretoglobin family 2A member 2)
- KRT5 (keratin 5)
- RGS4 (regulator of G protein signaling 4)
- MAGEA3 (MAGE family member A3)
- CX3CR1 (C-X3-C motif chemokine receptor 1)
- HMGA2 (high mobility group AT-hook 2)
- PCK1 (phosphoenolpyruvate carboxykinase 1)
- CFD (complement factor D)
- ADRB2 (adrenoceptor beta 2)
- PHLDA1 (pleckstrin homology like domain family A member 1)
- NT5E (5'-nucleotidase ecto)
- NPY1R (neuropeptide Y receptor Y1)
- MAGEA6 (MAGE family member A6)
- F2RL1 (F2R like trypsin receptor 1)
- MT1G (metallothionein 1G)
- FABP5 (fatty acid binding protein 5)
- STEAP1 (STEAP family member 1)
- MAP7 (microtubule associated protein 7)
- LYPLA1 (lysophospholipase 1)
- MICAL2 (microtubule associated monooxygenase, calponin and LIM domain containing 2)
- PHLDA2 (pleckstrin homology like domain family A member 2)
- DUSP5 (dual specificity phosphatase 5)
- ENC1 (ectodermal-neural cortex 1)
- DUSP4 (dual specificity phosphatase 4)
- AREG (amphiregulin)
- MT1E (metallothionein 1E)
- GLIPR1 (GLI pathogenesis related 1)
- DUSP6 (dual specificity phosphatase 6)
- SRI (sorcin)
- CLCA1 (chloride channel accessory 1)
- GPM6B (glycoprotein M6B)
- USP7 (ubiquitin specific peptidase 7)
- SLC26A2 (solute carrier family 26 member 2)
- SOX9 (SRY-box transcription factor 9)
- MYC (MYC proto-oncogene, bHLH transcription factor)
- CCND1 (cyclin D1)
- MT2A (metallothionein 2A)
- MT1H (metallothionein 1H)
- TSPAN5 (tetraspanin 5)
- ANXA2 (annexin A2)
- SPP1 (secreted phosphoprotein 1)
- PDP1 (pyruvate dehydrogenase phosphatase catalytic subunit 1)
- FAS (Fas cell surface death receptor)
- CLC (Charcot-Leyden crystal galectin)
- ETS1 (ETS proto-oncogene 1, transcription factor)
